Experiment: linc1517 experiment 130
Species: Mus musculus
Database: LncRNA2Target, expression changes after lncRNA knockdown or overexpression

Genes that go up (99):
Igh-VJ558, Mogat2, Tmem163, Tap2, Eola1, Pdzk1ip1, Mapre3, Cd274, Vamp8, Cpxm2, Micu2, Pdlim7, Cxcl11, Tspan18, Sccpdh, BC048679, Rabepk, Katnal2, Spa17, Aif1, Tnnc1, Pde10a, Idnk, Wnt4, Cfap263,
Ganc, S100a3, Cda, Itga5, Me3, Nfatc4, S100a14, Eya4, Rflna, Il15ra, Tspan2, Lamb3, Pcsk9, Rasl10a, Pkia, Nmi, Cntn2, Plbd1, Atp1a2, Clic5, St8sia4, Slamf9, Cnn2, Mycbpap, C1qtnf6,
Rgs17, Bst1, Mmp23, Fam219a, Dnase1l1, Lemd1, Lrrc75a, Fzd2, Csrp1, Gbp4, Krt14, Cpm, Gbp2, Vnn1, Tal1, Cdc42ep5, Klhl30, Acta1, Myl4, Sp110, Cyp2j9, Plpp6, Cited2, Tmem254, Thnsl2,
Ms4a4d, Crb2, Gprc5c, Sfi1, Arsg, Scml2, Mmp9, Pdlim2, Stx2, 6330415G19Rik, Rsph3a, Mab21l4, Frmpd1, Ankrd1, Cyp7b1, Il17rc, Cd59a, Tec, Chrnb1, Foxb1, Ropn1l, Pxdc1, Lypd6, Pld2

Genes that go down (16):
Col8a1, Socs6, Dcp1a, Mtmr9, Prr14l, Ciart, Bzw1, Clstn3, Nat8l, Mcu, Sdha, Dab1, Cnot2, Morc3, Gpd2, Wdr13
